Gene set: RTL6
Organism: Homo sapiens
Source: Harmonizome dataset CM4AI KOLF21J CRISPRi Gene Perturbation Atlas
Set type: gene perturbation
Association: gene-gene perturbation associations by differential expression of gene A following perturbation of gene B
Measurement: gene expression by RNA-seq
retrotransposon Gag like 6 (NCBI Entrez Gene Database, 84247)

Increased expression (241):
PTPRC, MYO7B, GPR52, SLC26A9, RAI2, NANOS2, TMEM176B, MGAM2, PKP1, PEAR1, OR10A4, SELPLG, CFAP74, FOLR1, PCDHA7, ACTL10, ACTL8, IL36G, RGS9BP, HBA2, KBTBD13, TSSK4, GJA9, SIX3, MUC5B,
FOXR1, TNS4, KCNIP3, OR51L1, RLN1, DLL4, NPIPA7, ATOH7, TAS2R13, RASSF6, ITIH4, EDDM3A, NLRP10, DEFB124, APOA2, FAM90A1, ASB10, ADH1A, GPR26, GPR22, TAL1, SLC23A3, ADAMTSL5, GUCY2F, STEAP4,
PCDHB11, SPMAP1, ST6GALNAC1, CLDN14, RHCG, SPRR2E, FMO2, MYZAP, TMPRSS7, TMPRSS3, IFIT1B, ADRB1, MCHR2, PTH1R, HAO2, CIMIP2B, TEX53, RPS21-DT, SPMIP3, SMIM35, DUSP29, SPATA46, BNIP5, CCDC198, DEPP1,
GC, UGT2B4, NR0B1, PRR4, OR2L8, CREB3L3, SH3TC2, FCGR2A, GCSAM, CCR6, TNFRSF19, ERVFRD-1, TACR2, C7orf57, C9, KHDC1L, ZNF705D, ABCA8, GATA3, PRDM6, CSAG3, RNF186, PRG4, LRRC73, TAS1R2,
CLDN5, GLT6D1, TIGIT, APOD, PCDHGB4, PCDHGB2, ITGBL1, ABCG8, PLSCR5, OR2V2, RNASE13, KAZALD1, SMIM22, KLK6, MT1A, LST1, NOX3, EPX, CARD6, MC5R, WDFY3, CSF3R, MAPK11, ONECUT3, BPIFB3,
ADAM8, SAMD9, SPEF1, CTSS, PGR, CD247, DCT, EFCC1, NKX6-3, TM4SF19, ZNF831, SLC22A24, HRCT1, PLET1, SLC6A12, SLC6A13, CPA5, NPBWR1, PAGE4, ENTPD8, MCCD1, P2RY13, TEX19, VMO1, VPREB3,
TMPRSS13, FAM9B, GRM6, TGM1, CHRDL2, ZNF648, POPDC2, ASCL3, RHOJ, CHTF8, DSPP, R3HDML, MRGPRX3, IRX1, PCDHGA12, TMEM132C, OR6B1, SLC10A6, NWD1, OR11G2, SERF1A, GRAMD2A, MROH8, NOTCH1, LURAP1L,
HBEGF, RASD2, SLC47A2, PSTPIP1, DMTF1, RPAP2, SYTL2, SAFB, GET4, ZNF518A, USP22, SHB, DPYSL4, TTLL4, DHX15, DNPEP, RPL22, GCSH, SMURF2, GPSM1, CD6, BCAT1, CLCNKA, CATSPERB, UBB,
WRAP73, SULT6B1, ADAM7, SH3BP2, RXRB, HCN1, NBPF9, ATP2A1, CMTM6, ARHGAP6, SRP9, SGPP2, MAPKAP1, OXTR, TPK1, DCPH1, CDO1, ATAD5, TIPE1, KIAA1549, SNED1, HYAL1, RPS26, MYBPC2, HSPE1,
SNX15, PLCB1, METTL5, PHTF2, CAMSAP3, ARL6IP6, SCLY, TBCK, ZNF304, JPH3, PDE6B, ERI2, ZNF827, RAB12, ARL6IP5, CTNNAL1

Decreased expression (126):
MUC16, PRB3, ZKSCAN3, C19orf84, AQP4, KCNJ4, ASB14, CIITA, SFTPB, ABCG4, PTGER2, CACNG1, DNAH8, C2orf80, TECTA, UCN, ADH6, RAMP3, GJB3, ACP7, ACP4, PDF, PLCZ1, ABCA9, MLANA,
MYH15, CATSPERD, ATP13A4, PLCXD3, FAM153A, ANGPT4, PDE6A, NXPH4, HES3, PPP1R3A, COL11A2, CMTM5, DES, MAP3K19, CHI3L2, HCK, ZNF441, CBFA2T3, TMEM31, CTSO, OR4D1, PFN4, GLB1, C5orf58, ZSCAN32,
GPATCH2L, AURKB, RASSF9, AGAP9, ANPEP, CFAP410, NINJ1, PSME3, VAC14, FNDC5, CRLF2, BBS12, HLA-G, TNNI3, GPN3, GPATCH2, CLIP2, TMEM182, JCAD, FRMD4A, ZNF570, RTL6, HLA-DRB1, CNGA4, CHGB,
ZNF697, INSL3, GPR171, ITGA1, FKBPL, PSENEN, DNAI1, FGF20, IL11RA, ZNF524, PER1, MYO5C, ABCA7, C11orf52, THEM6, CD70, ZCCHC18, PCK2, PPARGC1A, MRPL4, ZNF165, ATXN7L3, TAF2, NANP, GPM6B,
CIRSR, MUC4, TNNC2, MEX3C, RGL2, TTC39C, TULP3, SYCP2L, ISG15, SDHB, LARS2, KIF11, MTAP, BMERB1, CXXC5, RPGR, TMEM38A, PPP2R2D, FMR1, MKLN1, ARHGAP11A, PTGR2, AHNAK, SHCBP1, RAC2,
OR1F1
